Organism: Homo sapiens
Source: Harmonizome dataset LINCS L1000 CMAP Chemical Perturbation Consensus Signatures
Set type: small molecule perturbation
Association: gene-small molecule associations by differential expression of gene following small molecule perturbation
Measurement: gene expression by L1000 assay

Increased expression (301):
GSTZ1, CD40, E2F2, PKIA, GRK5, NUDT9, ADRB2, DMBT1, FGFR4, CLEC1A, ZNF682, CERS4, SUPV3L1, AGER, TPD52, SDCBP, GABRB3, PRPF4, ACP5, HYAL2, PRKAR2B, ZDHHC6, PCDHA6, CDH12, TIAM1,
NME7, H2BC9, STAU2, GLO1, C2CD5, TARP, REG1A, TMEM100, KIAA0040, GRIK4, DYNLT3, SLC12A2, SPOP, CELA2A, PLA2G1B, MKLN1, EFR3A, ARHGEF26, RPAP2, H2AZ1, ARG2, CHI3L2, CACNA2D2, ULBP1, KIAA1549L,
ALDH3A2, PPIB, ZBTB18, APOLD1, HDAC1, XAB2, ADRB1, CD320, PLPP1, TMPRSS15, OTUB2, PAPSS1, LDB2, CADM1, ARPP21, STRAP, TLX1, AASS, MMP12, GPD1L, RS1, RHCG, PBOV1, TBCE, KCND3,
BLK, PEX5, CELA2B, PTPN4, S100A3, ANXA2, RLN1, ASTN2, AP1AR, CYRIB, STIMATE, EGFR, CDIP1, IL33R, CDH5, SMAD6, ALKBH4, RASIP1, ADGRB3, LINC01587, PLEK2, ACSL6, ZNF257, SNRPD3, PCYT1B,
GGCX, KLF2, MAP3K20, NFE2L2, SNCAIP, EMCN, CNOT7, ZNF586, MAGEB3, REG1B, LY6D, PGC, SEC61G, AOPEP, TTN, MAGI1, NHERF2, SRSF4, OAT, ZNF208, RCL1, ATP6V0E2, DEFA5, CCDC86, CYSLTR2,
RGS9, HHAT, TSPO, DDX27, MYBPC1, CLDN5, NEB, TIMP1, RPN2, MTUS1, WBP11, BACE2, PRKCI, MARCKSL1, ZNF702P, PRSS1, POGLUT1, REG3A, GPNMB, SPIB, IL12RB1, SNU13, KRT13, GSTA4, S1PR1,
YWHAZ, TM4SF1, THAP11, HERC5, PPIA, HNMT, IFT54, MEGF6, CDC42EP4, ODAD2, PMEPA1, KCNB1, GNLY, TNFSF10, ZHX2, PDE2A, USP5, CEP162, ADIRF, MLF2, NRXN2, SDS, SCN7A, MMD, MC4R,
ARHGAP5, CTNNA2, EDNRB, GPR19, CXCL5, NOL10, AGPAT5, TACC1, CADM3, ERGIC2, CDC37L1, PPP3CA, PEPD, EDRF1, TMEM14A, SCNN1D, TMEM164, ISG20, WIF1, UNC13B, ZNF232, CST4, TCEA1, TMOD2, APTX,
MTNAP1, MYO3A, EDEM2, P2RX3, PLPPR3, GPR22, POLE2, MAPKAPK2, SERPINI1, HSPA8, BANK1, GRIA4, STEAP1, COPS7B, COG5, RND1, KATNB1, TUBA1C, CSRNP3, ZNF350, GUCY1A2, SLC30A4, RRAGB, TMC5, LRP6,
ATRX, GDPD5, EMP2, GABARAPL1, KRT31, IDI2-AS1, IL1RN, CDKL1, GPRASP3, COX6C, RAMP2, NAT1, GJA1, NKX3-1, ACTB, RUBCNL, ITM2B, SGCA, ADIPOR2, ADAMTS8, EPHB3, POLG, YWHAQ, ZC2HC1A, KCNJ8,
OSBPL10, ONECUT1, APLP2, DNM1L, PMS2P4, CORT, KDM5A, PRF1, LAMP3, CDK10, AFF1, ANKRD36BP2, MEOX2, DIO2, ABCC9, SORD, CPA3, ELAC1, PPP1R17, IDH3A, SLN, KIF3C, TFRC, SLC61A1, BMPR1B,
FNBP1L, FCN3, ABCA3, FAM13C, CCL27, CCR8, CCR6, RUNX1T1, SKIL, ARF3, DCTN5, AMD1, SLCO4A1, ACSL5, CREM, DEPP1, GRIA1, TEK, BIRC7, ANXA2P2, CYP26B1, MAN1A2, RAP1GDS1, SLC26A4, NCOA4,
CYRIA

Decreased expression (286):
CDCA4, P4HTM, SLC37A4, IARS2, NVL, CHIC2, NR3C1, CEP57, RPS4Y1, CASP10, MRC2, CGA, ARAP2, TAF4, PTCH2, TOP2B, COLEC10, ADAMTS6, TGFBR2, IKZF1, CTDSP2, MST1, SATB2, PMPCA, ERCC2,
IER5, MVB12B, FIP1L1, KCNE1, FBN1, CNGA1, NOD1, HMG20B, APBA1, HAPLN2, SH2D1A, CCNL2, FHOD3, PPARG, EIF5, TMF1, CHRM2, TMEM135, GNAL, EP400, EEF2, CEP290, DLAT, C1orf50, HTATIP2,
INPP5B, ATP5ME, RGS6, HMGCS2, VPS11, ALG13, ECE2, PEX14, MED13L, TZMP1, HIPK3, HOXB9, PACS2, LSM7, CLDN11, DNPH1, NYNRIN, NIPSNAP1, NXPE4, ZNF83, PLSCR3, THOC7, FHL3, GAS6, CYP3A4,
AMPD1, CYTH2, TRAF3, CLK3, PDE6A, FAM153A, PAN2, VPS39, MNT, ALOX15, EFEMP2, INSL5, MICALL2, REN, NID2, CRCP, PRG3, GUCA2B, DNAJC4, DIAPH1, HMMR, PEX10, KIF20A, BMP3, SIPA1L1,
HJURP, CLDN8, MON2, DHDDS, PYY, CDC42EP3, THYN1, MARK3, FST, SOX2, ADAM30, UQCRC1, EDA2R, NKAPD1, FANCC, BIN2, AQP7, PHLDA2, YY1, RPS14P3, NOP53, IFFO1, ADM2, TANK, PFKP,
MACROH2A1, TAGLN, FAF1, BEST2, MTMR2, EIF3F, HHLA2, SIRAL2, CCDC93, NDUFAF3, ERMP1, AQP8, RRP8, IRGQ, PLCB2, ZNF154, ETHE1, NDUFA10, ATXN8OS, PCNA, TFCP2L1, ITIH4, MAVS, CDC20, GRIK5,
OVOL2, PLIN1, HIP1R, LYL1, CTSG, FOLR3, OGFOD3, IPO13, AVIL, CYCS, PPFIA1, MOBP, IKBKG, ACACB, BCAR3, HP1BP3, HS3ST3A1, CAMK2N1, HTR1B, LETMD1, PTPRA, SLA, OSBPL1A, KRTAP1-3, ODF1,
CST8, IRF5, IRF4, MROH7, RASA1, CBL, ARHGEF16, CKS2, MED7, SHBG, UNC5B, JRKL, ATF7, ANKZF1, POLE, LGALS2, ZDHHC18, CROCCP3, NFE2, AKAP13, PPP1CA, ZFPL1, VENTX, PKMYT1, CIDEA,
ZBTB32, TYMS, LINC00474, CD5, WSB1, TMEM80, APOL5, AHNAK, RHOT2, MRPL20, CA7, OR10J1, ATP5MJ, NEU3, KNTC1, LIPC, FOXC2, OPA1, CSAD, MUTYH, RNF121, ANP32B, ART1, DERA, LIMS1,
CASP7, ADAP1, CNPY2, SPAG5, GOLGA2, DUSP1, CERS6, ITPA, PIMREG, ACTL8, AKIP1, OR2J2, SERPINA7, KRT9, MYO5A, KLF10, ICAM3, KDM5D, TCP10L3, AGPAT3, CEL, UBXN1, RPL13A, CALCB, CBLC,
RUVBL2, PER3, CHFR, UTY, WASF2, GYPE, ARHGAP19, UTRN, RASSF7, ADGRL1, CYP4F3, TSNAXIP1, GPX4, AUNIP, HAO2, ICOSLG, SERPINA6, USP29, NAA35, EEF1AKMT3, CDC14A, IBTK, POLA2, PCDHA5, CDX1,
PDK1, MAP3K2, HOXB5, DEFA6, ST18, TJAP1, MKRN2, TMEM131, BTNL8, BMP1, CES3

Gene set: BRD-A47166394
